Set: Imiquimod (maleate)_HOP62
Species: Homo sapiens
Database: Harmonizome dataset Tahoe Therapeutics Tahoe 100M Perturbation Atlas
Description: Imiquimod (maleate) perturbation in HOP62 cell line (Tahoe Therapeutics)
Set type: drug perturbation
Association: gene-drug perturbation associations by differential expression of gene following drug perturbation
Measurement: gene expression by RNA-seq

Increased expression (100):
- SIPA1L3 (signal induced proliferation associated 1 like 3)
- EXT1 (exostosin glycosyltransferase 1)
- PCBP3 (poly(rC) binding protein 3)
- CDH13 (cadherin 13)
- TPT1 (tumor protein, translationally-controlled 1)
- NAV2 (neuron navigator 2)
- KCNMA1 (potassium calcium-activated channel subfamily M alpha 1)
- VCL (vinculin)
- HMGA2 (high mobility group AT-hook 2)
- AGAP1 (ArfGAP with GTPase domain, ankyrin repeat and PH domain 1)
- NALF1 (NALCN channel auxiliary factor 1)
- RAI14 (retinoic acid induced 14)
- INHBA (inhibin subunit beta A)
- NAV1 (neuron navigator 1)
- RABGEF1 (RAB guanine nucleotide exchange factor 1)
- SIPA1L1 (signal induced proliferation associated 1 like 1)
- TAS2R14 (taste 2 receptor member 14)
- INTS6 (integrator complex subunit 6)
- CLIC4 (CLIC family member 4)
- CLMP (CXADR like cell adhesion molecule)
- AFF3 (ALF transcription elongation factor 3)
- CXCL8 (C-X-C motif chemokine ligand 8)
- ANKRD11 (ankyrin repeat domain 11)
- JARID2 (jumonji and AT-rich interaction domain containing 2)
- COL5A1 (collagen type V alpha 1 chain)
- HM13 (histocompatibility minor 13)
- LPP (LIM domain containing preferred translocation partner in lipoma)
- ACTG1 (actin gamma 1)
- RPL37A (ribosomal protein L37a)
- RPL35A (ribosomal protein L35a)
- SAMD4A (sterile alpha motif domain containing 4A)
- PDE10A (phosphodiesterase 10A)
- PITPNC1 (phosphatidylinositol transfer protein cytoplasmic 1)
- COL6A3 (collagen type VI alpha 3 chain)
- MYO10 (myosin X)
- TUBB6 (tubulin beta 6 class V)
- CLIP2 (CAP-Gly domain containing linker protein 2)
- ENO1 (enolase 1)
- MAML3 (mastermind like transcriptional coactivator 3)
- AKAP12 (A-kinase anchoring protein 12)
- ZSWIM6 (zinc finger SWIM-type containing 6)
- RPL31 (ribosomal protein L31)
- VPS13B (vacuolar protein sorting 13 homolog B)
- FAF1 (Fas associated factor 1)
- MACF1 (microtubule actin crosslinking factor 1)
- RPS8 (ribosomal protein S8)
- CUX1 (cut like homeobox 1)
- DOCK5 (dedicator of cytokinesis 5)
- EHBP1 (EH domain binding protein 1)
- ARIH1 (ariadne RBR E3 ubiquitin protein ligase 1)
- ZBTB20 (zinc finger and BTB domain containing 20)
- ATXN1 (ataxin 1)
- ERGIC1 (endoplasmic reticulum-golgi intermediate compartment 1)
- AP3B1 (adaptor related protein complex 3 subunit beta 1)
- SHISA5 (shisa family member 5)
- HIPK2 (homeodomain interacting protein kinase 2)
- ZNF638 (zinc finger protein 638)
- RRBP1 (ribosome binding protein 1)
- PCNX4 (pecanex 4)
- SDK1 (sidekick cell adhesion molecule 1)
- CALD1 (caldesmon 1)
- NSD2 (nuclear receptor binding SET domain protein 2)
- RPL37 (ribosomal protein L37)
- ETV6 (ETS variant transcription factor 6)
- SLC25A37 (solute carrier family 25 member 37)
- FRMD4A (FERM domain containing 4A)
- RPS23 (ribosomal protein S23)
- UBE2E2 (ubiquitin conjugating enzyme E2 E2)
- BACE2 (beta-secretase 2)
- COL7A1 (collagen type VII alpha 1 chain)
- TAF15 (TATA-box binding protein associated factor 15)
- RRM2 (ribonucleotide reductase regulatory subunit M2)
- MAP4 (microtubule associated protein 4)
- ERC1 (ELKS/RAB6-interacting/CAST family member 1)
- CMIP (c-Maf inducing protein)
- LAMB3 (laminin subunit beta 3)
- NECTIN2 (nectin cell adhesion molecule 2)
- RPLP1 (ribosomal protein lateral stalk subunit P1)
- PDE4D (phosphodiesterase 4D)
- KIAA1328 (KIAA1328)
- AAK1 (AP2 associated kinase 1)
- LOXL2 (lysyl oxidase like 2)
- AUTS2 (activator of transcription and developmental regulator AUTS2)
- RPL9 (ribosomal protein L9)
- TBCA (tubulin folding cofactor A)
- CASK (calcium/calmodulin dependent serine protein kinase)
- ASH1L (ASH1 like histone lysine methyltransferase)
- ST3GAL3 (ST3 beta-galactoside alpha-2,3-sialyltransferase 3)
- COL6A1 (collagen type VI alpha 1 chain)
- AFF1 (ALF transcription elongation factor 1)
- LMO7 (LIM domain 7)
- IL1B (interleukin 1 beta)
- MT1E (metallothionein 1E)
- ASPH (aspartate beta-hydroxylase)
- EXOC4 (exocyst complex component 4)
- SEPTIN9 (septin 9)
- NFE2L2 (NFE2 like bZIP transcription factor 2)
- ZCCHC7 (zinc finger CCHC-type containing 7)
- MYH9 (myosin heavy chain 9)
- VMP1 (vacuole membrane protein 1)

Decreased expression (100):
GAPDH, SERPINE1, FN1, NDRG1, HSP90B1, HSP90AB1, PABPC1, TMSB10, ELL2, FAM13A, VIM, P4HA1, IGFBP3, PTMA, EGR1, PLOD2, CD44, MT2A, ERO1A, LOX, LOC112694756, SPARC, MAP1B, LDHA, RNF24,
CDCP1, STC1, ANXA2, MT1X, JUN, UBA6, TXNIP, MAP4K4, ITGA3, USP3, RBPJ, HILPDA, DEPP1, TGFBI, FOSB, PDIA3, PLAUR, UACA, RNMT, TRIO, PTPN14, P4HB, PHLDA1, GPRC5A, PGK1,
FOSL1, LMNA, TIMP1, DST, BCAT1, PKM, TENM2, KMT2E, DUSP6, SPAG9, MORF4L2, HSPA5, UGCG, VEGFA, NUCKS1, S100A6, WSB1, TAC4, RAI1, DDIT4, KLF7, BHLHE40, HELZ, NFKBIZ, ITGB1,
MARCKS, PPFIBP1, PFN1, LMAN1, RLF, PSMD14, CHSY1, CAV1, WDR45B, RICTOR, SSBP2, THBS1, RBM39, ADAM9, CEP192, ANXA1, MLXIP, COL6A2, KCTD9, SEC24A, YBX1, CD109, FAM162A, EIF1, ZNF292
